Organism: Homo sapiens
Source: Enrichr library LINCS L1000 Chem Pert
Set type: genes differentially expressed after treatment with a drug or compound
Resource: https://clue.io/

Up-regulated or higher (76):
- EIF1 (eukaryotic translation initiation factor 1)
- TPST2 (tyrosylprotein sulfotransferase 2)
- GLRX (glutaredoxin)
- TNFSF10 (TNF superfamily member 10)
- YPEL5 (yippee like 5)
- AKR1C3 (aldo-keto reductase family 1 member C3)
- SLC24A3 (solute carrier family 24 member 3)
- TUBA1A (tubulin alpha 1a)
- HSPA1A (heat shock protein family A (Hsp70) member 1A)
- JAG1 (jagged canonical Notch ligand 1)
- CASP7 (caspase 7)
- ASMTL (acetylserotonin O-methyltransferase like)
- DDX3Y (DEAD-box helicase 3 Y-linked)
- BCL7B (BAF chromatin remodeling complex subunit BCL7B)
- FZD7 (frizzled class receptor 7)
- HLA-F (major histocompatibility complex, class I, F)
- H2BC5 (H2B clustered histone 5)
- FUCA1 (alpha-L-fucosidase 1)
- H1-2 (H1.2 linker histone, cluster member)
- CCDC92 (coiled-coil domain containing 92)
- CREG1 (cellular repressor of E1A stimulated genes 1)
- SLC2A3 (solute carrier family 2 member 3)
- CYFIP2 (cytoplasmic FMR1 interacting protein 2)
- DNAJB2 (DnaJ heat shock protein family (Hsp40) member B2)
- HLA-DQA1 (major histocompatibility complex, class II, DQ alpha 1)
- ATP10D (ATPase phospholipid transporting 10D (putative))
- RUNX3 (RUNX family transcription factor 3)
- KAZN (kazrin, periplakin interacting protein)
- PRAME (PRAME nuclear receptor transcriptional regulator)
- H3C10 (H3 clustered histone 10)
- FADS1 (fatty acid desaturase 1)
- TPP1 (tripeptidyl peptidase 1)
- SQSTM1 (sequestosome 1)
- DNAJB1 (DnaJ heat shock protein family (Hsp40) member B1)
- HEXIM1 (HEXIM P-TEFb complex subunit 1)
- UBE3B (ubiquitin protein ligase E3B)
- TCTN1 (tectonic family member 1)
- SPINK2 (serine peptidase inhibitor Kazal type 2)
- SCAND1 (SCAN domain containing 1)
- CIRBP (cold inducible RNA binding protein)
- CCNG2 (cyclin G2)
- MINDY1 (MINDY lysine 48 deubiquitinase 1)
- RARRES1 (retinoic acid receptor responder 1)
- FBXO21 (F-box protein 21)
- CRIP1 (cysteine rich protein 1)
- CTSB (cathepsin B)
- PNKP (polynucleotide kinase 3'-phosphatase)
- IGF1R (insulin like growth factor 1 receptor)
- HLA-B (major histocompatibility complex, class I, B)
- GNB5 (G protein subunit beta 5)
- IFI6 (interferon alpha inducible protein 6)
- CDKN1A (cyclin dependent kinase inhibitor 1A)
- VAT1 (vesicle amine transport 1)
- CTSA (cathepsin A)
- H2BC12 (H2B clustered histone 12)
- P4HA2 (prolyl 4-hydroxylase subunit alpha 2)
- H2AC6 (H2A clustered histone 6)
- H2AC25 (H2A clustered histone 25)
- EIF1AY (eukaryotic translation initiation factor 1A Y-linked)
- GRN (granulin precursor)
- HECA (HECA ribonucleoprotein granule regulator)
- HLA-E (major histocompatibility complex, class I, E)
- MED13 (mediator complex subunit 13)
- JAK1 (Janus kinase 1)
- KIF2C (kinesin family member 2C)
- JUND (JunD proto-oncogene, AP-1 transcription factor subunit)
- MVP (major vault protein)
- H2BC21 (H2B clustered histone 21)
- BEX1 (brain expressed X-linked 1)
- STXBP1 (syntaxin binding protein 1)
- IDS (iduronate 2-sulfatase)
- ZBTB35 (zinc finger and BTB domain containing 35)
- WDTC1 (WD and tetratricopeptide repeats 1)
- RPS4Y1 (ribosomal protein S4 Y-linked 1)
- EIF4G3 (eukaryotic translation initiation factor 4 gamma 3)
- FABP4 (fatty acid binding protein 4)

Down-regulated or lower (113):
FST LMNB1 EIF5 UMPS BMP4 PON2 NES BDH1 UGT2B28 PYCR1 EPCAM SKP2 COL1A2 TRBC1 KIF20A SPRY2 POLE2 NFIB CRYZ HMGCS2 PLEKHJ1 MAP3K5 KANK1 CDC42 MRPL19
BCAT1 HLA-DPA1 EFEMP1 PON3 ALCAM AUTS2 DUSP2 DKK1 PIP NME1 NIBAN1 LYPLA1 IGF1 PDE4B EBP EREG CCR7 HSPD1 MCM4 POLR1G PLBD1 SLC5A6 POSTN SLC38A1 RPS11
HLA-DQB1 LPAR6 RELN GPM6B FOLR1 NR2F1 ENO1 GPR171 CDC25A CLEC5A FXYD5 RAD23B SLC1A3 PAICS MRPL3 RRS1 FABP7 TEX10 AQP3 COL5A1 FABP5 CDC42EP3 MYBPC1 GINS2 CHEK1
RRP15 AK4 STEAP3 ANK3 NOP16 HMGCS1 LTF PAK1IP1 TMEM109 VCAN IFRD2 HK1 MRPL15 GUCY1A1 SAMSN1 QDPR SYNCRIP SRM JADE2 HIGD1A TMEM97 CCNA2 PDZRN3 EIF1AX TM4SF1
FAM13A KRT7 HLA-DQA1 CD48 RPL10 CEACAM1 AZGP1 SLC39A8 SUV39H1 MYC ICAM3 CCDC86 XIST

Set: LJP009 HT29 24H-XMD-892-10
